LJP006 HA1E 24H-KIN001-043-0.37
Homo sapiens, Enrichr library LINCS L1000 Chem Pert

Set type: genes differentially expressed after treatment with a drug or compound
Resource: https://clue.io/

Up-regulated or higher (45):
ABCA1, ACKR3, AFF1, ARL4C, BDH2, BHLHE41, C2CD2, CASP6, CDH11, COL11A1, CTSZ, CXCL1, CXCL3, CXCL5, CXCL8, DDIT4, EREG, GALNT12, GPNMB, GSTZ1, HK2, KRT8, LAMB1, LAMP5, MAP7,
MARCKSL1, MEF2C, MMP12, MMP3, MXRA5, NTRK2, PLAU, PSD3, RFC5, S100A8, SIK1, SLC39A8, SOX4, SPTAN1, TCN1, TDO2, TFF1, TFF3, VEGFA, ZBTB20

Down-regulated or lower (58):
- ACOT9 (acyl-CoA thioesterase 9)
- ACSL3 (acyl-CoA synthetase long chain family member 3)
- ACTG2 (actin gamma 2, smooth muscle)
- CAP2 (cyclase associated actin cytoskeleton regulatory protein 2)
- CCL5 (C-C motif chemokine ligand 5)
- CCR7 (C-C motif chemokine receptor 7)
- CD55 (CD55 molecule (Cromer blood group))
- CDC42EP3 (CDC42 effector protein 3)
- CLIC3 (CLIC family member 3)
- CNN1 (calponin 1)
- COCH (cochlin)
- CSRP1 (cysteine and glycine rich protein 1)
- CX3CR1 (C-X3-C motif chemokine receptor 1)
- DES (desmin)
- DKK1 (dickkopf Wnt signaling pathway inhibitor 1)
- EDN1 (endothelin 1)
- EFEMP1 (EGF-like fibulin extracellular matrix protein 1)
- FDFT1 (farnesyl-diphosphate farnesyltransferase 1)
- FLNA (filamin A)
- GADD45A (growth arrest and DNA damage inducible alpha)
- GPC3 (glypican 3)
- HACD1 (3-hydroxyacyl-CoA dehydratase 1)
- HSPA8 (heat shock protein family A (Hsp70) member 8)
- IDI1 (isopentenyl-diphosphate delta isomerase 1)
- IFITM1 (interferon induced transmembrane protein 1)
- IFITM2 (interferon induced transmembrane protein 2)
- IFITM3 (interferon induced transmembrane protein 3)
- IGFBP2 (insulin like growth factor binding protein 2)
- IGFBP3 (insulin like growth factor binding protein 3)
- IL2RB (interleukin 2 receptor subunit beta)
- IL7R (interleukin 7 receptor)
- JCHAIN (joining chain of multimeric IgA and IgM)
- KCNMA1 (potassium calcium-activated channel subfamily M alpha 1)
- KRT14 (keratin 14)
- LDLR (low density lipoprotein receptor)
- LGALS3 (galectin 3)
- LOX (lysyl oxidase)
- MAOB (monoamine oxidase B)
- MME (membrane metalloendopeptidase)
- MOK (MOK protein kinase)
- MSMO1 (methylsterol monooxygenase 1)
- MYBL1 (MYB proto-oncogene like 1)
- NEK7 (NIMA related kinase 7)
- NIBAN1 (niban apoptosis regulator 1)
- NPDC1 (neural proliferation, differentiation and control 1)
- PDZD2 (PDZ domain containing 2)
- PEG10 (paternally expressed 10)
- PLBD1 (phospholipase B domain containing 1)
- PPP1R12B (protein phosphatase 1 regulatory subunit 12B)
- PTX3 (pentraxin 3)
- RGS4 (regulator of G protein signaling 4)
- RIPOR2 (RHO family interacting cell polarization regulator 2)
- SEMA3C (semaphorin 3C)
- SRPX (sushi repeat containing protein X-linked)
- TPM2 (tropomyosin 2)
- TUBB2A (tubulin beta 2A class IIa)
- UCHL1 (ubiquitin C-terminal hydrolase L1)
- VEGFC (vascular endothelial growth factor C)
